# BC-12-VG35_10uM

Organism: Homo sapiens
Source: Harmonizome dataset NIBR DRUG-seq U2OS MoA Box Gene Expression Profiles
Set type: drug perturbation
Association: gene-drug perturbation associations by differential expression of gene following drug perturbation
Measurement: gene expression by RNA-seq

Dose=10uM, N-{3-[6-(3,6-Dihydro-2H-pyran-4-yl)-7H-pyrrolo[2,3-d]pyrimidin-4-yl]-5-fluoro-2-methyl-phenyl}-2-fluoro-4-(1-hydroxy-1-methyl-ethyl)-benzamide, reversible BTK inhibitor targeting BTK (Novartis, 71230655)

Increased expression (4):
- MBD3L2 (methyl-CpG binding domain protein 3 like 2)
- MBD3L2B (methyl-CpG binding domain protein 3 like 2B)
- MBD3L5 (methyl-CpG binding domain protein 3 like 5)
- MBD3L3 (methyl-CpG binding domain protein 3 like 3)

Decreased expression (8):
DENND1A, TAGLN, SEC61A1, SRMS, CRYBG2, MYL9, CTXN1, UBE2S

Link: https://pubchem.ncbi.nlm.nih.gov/compound/71230655
